SLC35A2
Homo sapiens, CM4AI KOLF21J CRISPRi Gene Perturbation Atlas, Harmonizome

Up-regulated genes (219):
AADACL4, AANAT, ABCA8, ABCC11, ABCC12, ABCC9, ABCE1, ABCG4, AHNAK2, AJM1, AKAIN1, ANGPTL8, ANKRD61, ANO1, APOBEC1, ARL13A, ASB17, ASCL1, B3GALT9, BBS7, BCAP31, BFAR, BTG3, BTG4, C1GALT1,
C7, C9orf50, CACNA1E, CACNA2D4, CACNG2, CARD14, CARD6, CARNMT1, CASP4, CD27, CDH10, CEACAM1, CFH, CHMP2A, CIITA, CIMAP1A, CLEC19A, CLNK, CNTN3, COMP, CSF1R, CTHRC1, CXCL11, CXCR6, DCST2,
DHX32, DMRTC1B, DNTT, DRD4, EBF2, ELOA2, EMCN, EMX2, ENTHD1, EPHA3, EPPK1, EPS8L3, EXOSC2, FAM151A, FAM240C, FAM90A26, FGF18, FGFBP3, FLT3, FMOD, FNDC9, FOXL1, FREY1, GALR2, GATA3,
GBA3, GNLY, GRAPL, GRB2, GRIN1, H2BK1, HBD, HNRNPR, HPGDS, HRG, HRH4, HSD17B4, IFI27, IGSF1, IGSF22, IL23A, INCA1, INTS5, IRF4, KCNH4, KCNK16, KCNT1, KDM3B, KIF3A, KIF4B,
KLF1, KLF9, KRTAP12-1, LCN1, LGALS12, LIF, LITAFD, LMBRD1, LOC124902436, LPO, LRRC72, LY6H, MAB21L1, MAP2K5, MAP3K7CL, MEIG1, MIA, MLN, MMP3, MOXD1, MYADML2, MYBPC3, MYL3, MYT1L, NDUFA6,
NEU4, NEUROD4, NIPAL4, NKAP, NLRP10, NMBR, NOBOX, NOSTRIN, NOX3, NPTX1, NUDT17, NUTM2E, NYX, OLFM4, OPALIN, OR2L2, OR52H1, OR6F1, PARD6A, PBX1, PCDHA10, PCDHA7, PCDHGA10, PGCKA1, PI16,
PIK3R6, PIP, PLA2G4E, PLA2G5, POU2AF1, PPP1R3A, PPP1R3C, PPP4R3A, PRDM8, PTPRQ, RAMP1, RANBP17, RAP2B, REPS2, RGS13, RIBC1, RIMBP2, ROM1, RPP38, RSPH10B, S100A14, S100P, SERPINA5, SH2D7, SHLD3,
SIPA1L3, SIX6, SLC15A5, SLC25A31, SLC35G6, SLC6A17, SLC7A4, SLC7A9, SMLR1, SPAG1, SPATA6, SUMF1, SUN3, TAS2R1, TAS2R46, TBX10, TBX5, TCP11, TCP11X2, TDRD9, TENT5C, TET2, TEX35, TGIF1, TIGD4,
TIGIT, TMC8, TMEM214, TMSB4X, TNR, TRIM8, TRPM5, TSPAN5, TSSK6, TTC9B, TUBGCP3, UBAC1, UBE2U, ULBP1, VSIG1, WHAMM, YIPF7, ZNF704, ZP2
